Organism: Homo sapiens
Source: Harmonizome dataset PerturbAtlas Signatures of Differentially Expressed Genes for Gene Perturbations
Set type: gene perturbation
Association: gene-gene perturbation associations by differential expression of gene A following perturbation of gene B
Measurement: gene expression by RNA-seq

Increased expression (100):
- CDKN1A (cyclin dependent kinase inhibitor 1A)
- ITPKB (inositol-trisphosphate 3-kinase B)
- CDKN2C (cyclin dependent kinase inhibitor 2C)
- STAG1 (STAG1 cohesin complex component)
- TP53INP1 (tumor protein p53 inducible nuclear protein 1)
- CYFIP2 (cytoplasmic FMR1 interacting protein 2)
- TLE4 (TLE family member 4, transcriptional corepressor)
- MXD4 (MAX dimerization protein 4)
- ADGRL2 (adhesion G protein-coupled receptor L2)
- KCTD8 (potassium channel tetramerization domain containing 8)
- COL3A1 (collagen type III alpha 1 chain)
- SLC43A2 (solute carrier family 43 member 2)
- BTG2 (BTG anti-proliferation factor 2)
- BCAN (brevican)
- NRIP1 (nuclear receptor interacting protein 1)
- CCNG2 (cyclin G2)
- PPM1D (protein phosphatase, Mg2+/Mn2+ dependent 1D)
- PIK3R3 (phosphoinositide-3-kinase regulatory subunit 3)
- SYN2 (synapsin II)
- SLCO5A1 (solute carrier organic anion transporter family member 5A1)
- RIGI (RNA sensor RIG-I)
- SYT11 (synaptotagmin 11)
- CLCN3 (Cl-/H+ antiporter 3)
- CELF3 (CUGBP Elav-like family member 3)
- UBE2E3 (ubiquitin conjugating enzyme E2 E3)
- PLK3 (polo like kinase 3)
- SPOPL (speckle type BTB/POZ protein like)
- ALCAM (activated leukocyte cell adhesion molecule)
- RNF11 (ring finger protein 11)
- DUSP6 (dual specificity phosphatase 6)
- SESN1 (sestrin 1)
- CPEB2 (cytoplasmic polyadenylation element binding protein 2)
- CPEB4 (cytoplasmic polyadenylation element binding protein 4)
- RRM2B (ribonucleotide reductase regulatory TP53 inducible subunit M2B)
- PBXIP1 (PBX homeobox interacting protein 1)
- LEPR (leptin receptor)
- DYRK1B (dual specificity tyrosine phosphorylation regulated kinase 1B)
- UBE2H (ubiquitin conjugating enzyme E2 H)
- ACER2 (alkaline ceramidase 2)
- ID4 (inhibitor of DNA binding 4)
- DEPP1 (DEPP autophagy regulator 1)
- NETO2 (neuropilin and tolloid like 2)
- CILK1 (ciliogenesis associated kinase 1)
- COQ10B (coenzyme Q10B)
- PAFAH2 (platelet activating factor acetylhydrolase 2)
- ATOSB (atos homolog B)
- STK38L (serine/threonine kinase 38 like)
- SCARB2 (scavenger receptor class B member 2)
- TSLIG3C (tRNA splicing ligase complex subunit 3C)
- GADD45A (growth arrest and DNA damage inducible alpha)
- STK17A (serine/threonine kinase 17a)
- HSPA4L (heat shock protein family A (Hsp70) member 4 like)
- CRISPLD1 (cysteine rich secretory protein LCCL domain containing 1)
- REEP3 (receptor accessory protein 3)
- MEX3B (mex-3 RNA binding family member B)
- SERINC1 (serine incorporator 1)
- KLHL24 (kelch like family member 24)
- CHODL (chondrolectin)
- LIMCH1 (LIM and calponin homology domains 1)
- NELFCD (negative elongation factor complex member C/D)
- FHIP2A (FHF complex subunit HOOK interacting protein 2A)
- SYTL3 (synaptotagmin like 3)
- NBR1 (NBR1 autophagy cargo receptor)
- NHLH2 (nescient helix-loop-helix 2)
- CSRNP3 (cysteine and serine rich nuclear protein 3)
- CPE (carboxypeptidase E)
- PKIA (cAMP-dependent protein kinase inhibitor alpha)
- TMT1A (thiol methyltransferase 1A)
- YPEL5 (yippee like 5)
- IRF2BP2 (interferon regulatory factor 2 binding protein 2)
- SMAD6 (SMAD family member 6)
- RRAGB (Ras related GTP binding B)
- SPATA18 (spermatogenesis associated 18)
- SESN2 (sestrin 2)
- OLFML3 (olfactomedin like 3)
- RNF38 (ring finger protein 38)
- GNAI1 (G protein subunit alpha i1)
- SMARCD3 (SWI/SNF related BAF chromatin remodeling complex subunit D3)
- CCND1 (cyclin D1)
- MTMR9 (myotubularin related protein 9)
- ANKRD50 (ankyrin repeat domain 50)
- PLK2 (polo like kinase 2)
- CLIP1 (CAP-Gly domain containing linker protein 1)
- EDA2R (ectodysplasin A2 receptor)
- SPRY2 (sprouty RTK signaling antagonist 2)
- KLHL28 (kelch like family member 28)
- SATB1 (SATB homeobox 1)
- MVB12B (multivesicular body subunit 12B)
- AK4 (adenylate kinase 4)
- UHMK1 (U2AF homology motif kinase 1)
- EBF1 (EBF transcription factor 1)
- HBP1 (HMG-box transcription factor 1)
- GPC1 (glypican 1)
- TSPYL2 (TSPY like 2)
- PCMTD1 (protein-L-isoaspartate (D-aspartate) O-methyltransferase domain containing 1)
- LRRC4 (leucine rich repeat containing 4)
- TSPAN17 (tetraspanin 17)
- GNPTAB (N-acetylglucosamine-1-phosphate transferase subunits alpha and beta)
- XPC (XPC complex subunit, DNA damage recognition and repair factor)
- TNFRSF10B (TNF receptor superfamily member 10b)

Decreased expression (100):
RAD21 SNRPA1 ALX4 KIF21B POLA1 RTN4 EHD2 NTRK1 PHOX2A NAV1 SPCS3 RAB31 KCNG1 TNIK ALK ADAMTS9 PLXND1 STC1 OLFM1 SLC7A5 ARHGAP36 ADRA2A SLC18A3 ASCL1 CD9
PTPRF KANK4 TNC LIG1 ARL4D ETS1 FKBP5 SLITRK5 KANK2 AURKB DBH KCNC1 CITED2 SHMT1 MCM3 EEPD1 MCM4 THSD7B ZNF395 SLITRK6 MRC2 MKI67 RELN NCAPH RIPOR1
ADCY9 LFNG FASN ASAP3 PCOLCE TNFSF13B MEST CDC25B CNTFR ISOC1 PLSCR1 AHCYL1 SNAI2 TK1 NCAPD2 CCNG1 TRIM9 FGFR2 RFC2 CRABP2 H1-0 ARHGAP22 PCSK6 PTGFR SEMA5A
VWA1 ATP13A2 GPM6B EGFLAM ZNF385D IER5 PDZD4 ANXA6 FLNB SSTR2 FTSJ1 FLNA CDC45 GRIK3 EYA2 LONP1 HTR3A DPYD ARHGAP29 TLN1 MCM2 AKR7A2 FOXM1 ADAM11 PKMYT1

Gene set: Perturb_9393_KD_RAD21_SRP071219
KD perturbation targeting RAD21 in IMR5/75 neuroblastoma cells cell line (Study accession: SRP071219) (PerturbAtlas)
